Organism: Homo sapiens
Source: Enrichr library LINCS L1000 Chem Pert
Set type: genes differentially expressed after treatment with a drug or compound
Resource: https://clue.io/

Up-regulated or higher (112):
- ACKR3 (atypical chemokine receptor 3)
- ADAMTS1 (ADAM metallopeptidase with thrombospondin type 1 motif 1)
- ADD3 (adducin 3)
- ADH5 (alcohol dehydrogenase 5 (class III), chi polypeptide)
- ADIRF (adipogenesis regulatory factor)
- AHCYL1 (adenosylhomocysteinase like 1)
- ALDH1A3 (aldehyde dehydrogenase 1 family member A3)
- AMFR (autocrine motility factor receptor)
- AMOTL2 (angiomotin like 2)
- AOX1 (aldehyde oxidase 1)
- APOLD1 (apolipoprotein L domain containing 1)
- AQP1 (aquaporin 1 (Colton blood group))
- ATF3 (activating transcription factor 3)
- ATP1A2 (ATPase Na+/K+ transporting subunit alpha 2)
- BANK1 (B cell scaffold protein with ankyrin repeats 1)
- BEX4 (brain expressed X-linked 4)
- BHLHE40 (basic helix-loop-helix family member e40)
- BSG (basigin (Ok blood group))
- C7 (complement C7)
- CADM1 (cell adhesion molecule 1)
- CASP2 (caspase 2)
- CCDC85B (coiled-coil domain containing 85B)
- CCL8 (C-C motif chemokine ligand 8)
- CCN1 (cellular communication network factor 1)
- CCN2 (cellular communication network factor 2)
- CD47 (CD47 molecule)
- CDKN1C (cyclin dependent kinase inhibitor 1C)
- COL14A1 (collagen type XIV alpha 1 chain)
- COXFA4L2 (cytochrome c oxidase hypoxia associated subunit FA4L2)
- CTSZ (cathepsin Z)
- CXCL13 (C-X-C motif chemokine ligand 13)
- DUSP5 (dual specificity phosphatase 5)
- EFEMP1 (EGF-like fibulin extracellular matrix protein 1)
- EGR1 (early growth response 1)
- EGR2 (early growth response 2)
- EGR3 (early growth response 3)
- EIF5A (eukaryotic translation initiation factor 5A)
- ELN (elastin)
- EMP1 (epithelial membrane protein 1)
- EMP3 (epithelial membrane protein 3 (MAM blood group))
- EPCAM (epithelial cell adhesion molecule)
- EZR (ezrin)
- FBLN1 (fibulin 1)
- FHL1 (four and a half LIM domains 1)
- FLNA (filamin A)
- FLRT2 (fibronectin leucine rich transmembrane protein 2)
- FOSB (FosB proto-oncogene, AP-1 transcription factor subunit)
- G0S2 (G0/G1 switch 2)
- GLIPR1 (GLI pathogenesis related 1)
- GSTM3 (glutathione S-transferase mu 3)
- GSTP1 (glutathione S-transferase pi 1)
- GUK1 (guanylate kinase 1)
- GUSBP3 (GUSB pseudogene 3)
- H1-2 (H1.2 linker histone, cluster member)
- H2BC5 (H2B clustered histone 5)
- HIP1 (huntingtin interacting protein 1)
- HLA-DOB (major histocompatibility complex, class II, DO beta)
- HSPB8 (heat shock protein family B (small) member 8)
- ID1 (inhibitor of DNA binding 1)
- ID4 (inhibitor of DNA binding 4)
- IER3 (immediate early response 3)
- IFI44L (interferon induced protein 44 like)
- IGF1 (insulin like growth factor 1)
- IKZF1 (IKAROS family zinc finger 1)
- IL6ST (interleukin 6 cytokine family signal transducer)
- ITM2A (integral membrane protein 2A)
- KCNAB1 (potassium voltage-gated channel subfamily A regulatory beta subunit 1)
- KCNJ2 (potassium inwardly rectifying channel subfamily J member 2)
- KLF4 (KLF transcription factor 4)
- KRT19 (keratin 19)
- LYN (LYN proto-oncogene, Src family tyrosine kinase)
- MDFIC (MyoD family inhibitor domain containing)
- MGLL (monoglyceride lipase)
- MMP9 (matrix metallopeptidase 9)
- MN1 (MN1 proto-oncogene, transcriptional regulator)
- MSN (moesin)
- MT1E (metallothionein 1E)
- MXI1 (MAX interactor 1, dimerization protein)
- NR4A1 (nuclear receptor subfamily 4 group A member 1)
- NR4A2 (nuclear receptor subfamily 4 group A member 2)
- ORAI2 (ORAI calcium release-activated calcium modulator 2)
- PDK4 (pyruvate dehydrogenase kinase 4)
- PDLIM5 (PDZ and LIM domain 5)
- PDZK1 (PDZ domain containing 1)
- PLA2G2A (phospholipase A2 group IIA)
- PLS3 (plastin 3)
- PRDX4 (peroxiredoxin 4)
- PRKAG2 (protein kinase AMP-activated non-catalytic subunit gamma 2)
- PRKAR2B (protein kinase cAMP-dependent type II regulatory subunit beta)
- PRKCB (protein kinase C beta)
- PTGS1 (prostaglandin-endoperoxide synthase 1)
- RAB11FIP1 (RAB11 family interacting protein 1)
- RBP1 (retinol binding protein 1)
- RGS5 (regulator of G protein signaling 5)
- RHOBTB3 (Rho related BTB domain containing 3)
- RHOC (ras homolog family member C)
- SGPP1 (sphingosine-1-phosphate phosphatase 1)
- SLCO1B3 (solute carrier organic anion transporter family member 1B3)
- SORD (sorbitol dehydrogenase)
- STC1 (stanniocalcin 1)
- TBC1D9 (TBC1 domain family member 9)
- TCTN1 (tectonic family member 1)
- TIPARP (TCDD inducible poly(ADP-ribose) polymerase)
- TMT1A (thiol methyltransferase 1A)
- TPBG (trophoblast glycoprotein)
- TSPAN13 (tetraspanin 13)
- TSPAN31 (tetraspanin 31)
- TSPAN7 (tetraspanin 7)
- TYROBP (transmembrane immune signaling adaptor TYROBP)
- VTCN1 (V-set domain containing T cell activation inhibitor 1)
- VWF (von Willebrand factor)
- XAF1 (XIAP associated factor 1)

Down-regulated or lower (76):
- AQP3 (aquaporin 3 (Gill blood group))
- ASS1 (argininosuccinate synthase 1)
- BPHL (biphenyl hydrolase like)
- BTG1 (BTG anti-proliferation factor 1)
- C2CD5 (C2 calcium dependent domain containing 5)
- CALML5 (calmodulin like 5)
- CCNA2 (cyclin A2)
- CCNB2 (cyclin B2)
- CDC20 (cell division cycle 20)
- CDC25B (cell division cycle 25B)
- CEACAM5 (CEA cell adhesion molecule 5)
- CHGB (chromogranin B)
- CLTA (clathrin light chain A)
- CST7 (cystatin F)
- DEGS1 (delta 4-desaturase, sphingolipid 1)
- DEK (DEK proto-oncogene)
- DNAJB1 (DnaJ heat shock protein family (Hsp40) member B1)
- ELF5 (E74 like ETS transcription factor 5)
- FASTKD5 (FASTK mitochondrial RNA regulator 5)
- FUS (FUS DNA/RNA binding protein)
- GABRP (gamma-aminobutyric acid type A receptor subunit pi)
- GINS1 (GINS complex subunit 1)
- GPATCH8 (G-patch domain containing 8)
- HPGD (15-hydroxyprostaglandin dehydrogenase)
- HSPA8 (heat shock protein family A (Hsp70) member 8)
- HSPH1 (heat shock protein family H (Hsp110) member 1)
- IDH3B (isocitrate dehydrogenase (NAD(+)) 3 non-catalytic subunit beta)
- IDI1 (isopentenyl-diphosphate delta isomerase 1)
- IGL (immunoglobulin lambda locus)
- KRT10 (keratin 10)
- LAMB1 (laminin subunit beta 1)
- LDLR (low density lipoprotein receptor)
- LUM (lumican)
- MELK (maternal embryonic leucine zipper kinase)
- MKKS (MKKS centrosomal shuttling protein)
- NEDD9 (neural precursor cell expressed, developmentally down-regulated 9)
- NOP56 (NOP56 ribonucleoprotein)
- NRN1 (neuritin 1)
- NVL (nuclear VCP like)
- PCNA (proliferating cell nuclear antigen)
- PDLIM1 (PDZ and LIM domain 1)
- PLIN2 (perilipin 2)
- PNP (purine nucleoside phosphorylase)
- POLR1D (RNA polymerase I and III subunit D)
- POSTN (periostin)
- PSMG1 (proteasome assembly chaperone 1)
- PTPN12 (protein tyrosine phosphatase non-receptor type 12)
- PUF60 (poly(U) binding splicing factor 60)
- RAE1 (ribonucleic acid export 1)
- RAI14 (retinoic acid induced 14)
- RNPS1 (RNA binding protein with serine rich domain 1)
- S100A7 (S100 calcium binding protein A7)
- S100P (S100 calcium binding protein P)
- SLC24A3 (solute carrier family 24 member 3)
- SLC5A3 (solute carrier family 5 member 3)
- SNRPB (small nuclear ribonucleoprotein polypeptides B and B1)
- SNRPB2 (small nuclear ribonucleoprotein polypeptide B2)
- SOSTDC1 (sclerostin domain containing 1)
- SPINK1 (serine peptidase inhibitor Kazal type 1)
- SPOCK2 (SPARC (osteonectin), cwcv and kazal like domains proteoglycan 2)
- TACC2 (transforming acidic coiled-coil containing protein 2)
- TM4SF1 (transmembrane 4 L six family member 1)
- TMEM97 (transmembrane protein 97)
- TMX4 (thioredoxin related transmembrane protein 4)
- TOP2A (DNA topoisomerase II alpha)
- TPX2 (TPX2 microtubule nucleation factor)
- TRAPPC3 (trafficking protein particle complex subunit 3)
- TYRP1 (tyrosinase related protein 1)
- UBE2C (ubiquitin conjugating enzyme E2 C)
- UGP2 (UDP-glucose pyrophosphorylase 2)
- UGT2B17 (UDP glucuronosyltransferase family 2 member B17)
- USP1 (ubiquitin specific peptidase 1)
- VCAN (versican)
- VGLL4 (vestigial like family member 4)
- ZIC1 (Zic family zinc finger 1)
- ZMYM2 (zinc finger MYM-type containing 2)

Gene list: LJP009 A375 24H-CGP-60474-0.12
